Gene set: Pexidartinib (hydrochloride)_RPMI-7951
Species: Homo sapiens
Database: Harmonizome dataset Tahoe Therapeutics Tahoe 100M Perturbation Atlas
Description: Pexidartinib (hydrochloride) perturbation in RPMI-7951 cell line (Tahoe Therapeutics)
Set type: drug perturbation
Association: gene-drug perturbation associations by differential expression of gene following drug perturbation
Measurement: gene expression by RNA-seq

Increased expression (100):
VIM, FN1, TIMP3, PGK1, NDRG1, GBE1, LDHA, B2M, CD44, CXCL8, SPARC, COL1A2, ITGB1, ZNF292, PLOD2, ENO1, PDE4D, CALR, HLA-B, TGM2, SPTBN1, ESYT2, ERO1A, KMT2E, PSD3,
YEATS2, ANXA2, YWHAZ, MEF2A, FAM13A, GOLGA4, HIF1A, SERPINE1, CD109, STAT1, PABPC1, DLG1, BNIP3, FLNB, IFI6, ZEB2, JARID2, CENPF, HSP90AB1, ATP13A3, EEF2, NAV2, PTPN14, HELZ, FNDC3B,
EYA1, LRRFIP1, BIRC6, RTN4, BRWD3, POTEF, STC1, KLF7, MYO1B, NRIP1, LOX, HUWE1, FTL, WWTR1, RBPJ, MMP2, PDIA6, RBM39, KCNMA1, LMAN1, MCTP2, BHLHE40, TOP2A, INHBA, COPA,
SF3B1, FTH1, NUP58, SNAP25, KMT2C, HM13, RAB6A, UBR5, MYH9, BNIP3L, MBNL1, CSDE1, CDC73, ARL6IP1, HOOK2, FKBP1A, ANLN, DDIT4, CALU, MKI67, SET, NAMPT, PDIA3, ZNF148, NCKAP1

Decreased expression (100):
MT2A, GAPDH, CDH13, ABL2, MAGI2, AHNAK, AGAP1, SP100, GLIS3, EIF4G3, ADAMTS6, ZBTB38, IMMP2L, RPS21, COL6A1, IQCJ-SCHIP1, HERC4, RALY, TMSB10, MT1X, IER3, CCND1, PARP14, ZC3HAV1, RPLP2,
HDAC9, CCBE1, COL7A1, PLSCR1, ZFAND3, ZSWIM6, RABGAP1L, AFF3, SLC38A2, TENM4, FAM20C, IL1B, IPO9, HDLBP, AEBP2, RSAD2, PARD3, RERE, HSPA5, NABP1, PDLIM5, SOX5, RBM6, EFCAB13, TIAM2,
OXR1, RPS15, HELZ2, CSMD2, DOCK10, RPS19, POU2F2, FBXL7, RCC1, INTS6, VCL, MCL1, COL5A1, VPS53, ARHGEF10, DPYD, CCDC138, EPS8, RAB7A, RIGI, IRF1, COL1A1, SLC4A7, NKTR, RND3,
NSUN6, BBS9, NHS, SAMD4A, ATF7IP2, CLIP1, CDK6, TMEM230, ADAM32, EPB41L2, HSP90AA1, TET3, OAZ1, CST3, FHIT, ATP5F1E, RPL28, EEA1, KDM4B, HMGB1, POLA1, SDC4, ATP9A, FARP2, CACNA1C
